# CPC020 PC3 6H-isotretinoin-10.0

Organism: Homo sapiens
Source: Enrichr library LINCS L1000 Chem Pert
Set type: genes differentially expressed after treatment with a drug or compound
Resource: https://clue.io/

Up-regulated or higher (11):
TIMM9, DR1, ASMTL, KLF3-AS1, BLCAP, SMNDC1, CYP1A1, CEP76, ITCH, HCG4B, BZW1

Down-regulated or lower (16):
NAV2, SOS2, RPL18, ABHD2, NPRL3, SKIC2, MIS18A, SLC29A1, ADD3, RECK, CLPP, PLXNA1, TRAPPC3, IGFBP1, LOC644450, PPP1R14B
